# CPC014 MCF7 6H-hy-10044-10.0

Organism: Homo sapiens
Source: Enrichr library LINCS L1000 Chem Pert
Set type: genes differentially expressed after treatment with a drug or compound
Resource: https://clue.io/

Up-regulated or higher (32):
ABI2, ACSBG1, ADAM28, ARID1A, ARID4B, CACNA1G, CAPN10, CASP1, CCNF, CD3E, CDC42BPA, CFH, DACT1, EBP, FDFT1, FXN, GNAI2, GPER1, GTF2H3, GUF1, HCCS, INPP5D, JAG1, MAPRE3, NUDT2,
NVL, SMNDC1, TGFB2, TRAPPC3, TRIM13, ZNF365, ZNF512B

Down-regulated or lower (26):
ACAT2, AKAP9, ALDH9A1, AOAH, APOOL, ATP8B2, BTD, CILP, CSNK1A1, CYLD, DDO, EED, ETF1, FNBP1, GABRA6, GFPT1, HADHA, HNRNPL, HSPH1, ITCH, KLHL21, MELK, NOTCH1, NREP, NRXN2,
WASHC3
